Organism: Homo sapiens
Source: Enrichr library LINCS L1000 Chem Pert Consensus Sigs
Set type: genes differentially expressed after treatment with a drug or compound
Resource: https://maayanlab.cloud/sigcom-lincs/#/Download

Up-regulated or higher (247):
ABCG2, COMMD10, PRIM1, SPC25, RPL26L1, AQP5, CLEC2B, PLK1, GTF2A2, S100A9, CD48, MRPL17, LSM1, COX17, NREP, SRP72, CCNA2, MRPL13, CAMK2N1, MCTS1, HS2ST1, AK4, SLC25A46, PRKD3, SLPI,
GLRX3, PSMA2, MYBL2, PTGER3, CD177, S100A8, RUVBL1, PSMA1, EXOC5, VBP1, EAF2, HBB, TXNDC9, NMD3, COMMD3, PGK1, COMMD8, IDH3A, CRYZ, RCN2, C1D, POP4, KHDRBS3, HSD11B2, GUCA2A,
NXT1, SPON1, PPP1R1A, TMSB15A, TSPAN6, PNO1, MRPL3, CXCL14, HPRT1, PLEKHF2, GAS1, LMO2, CDK1, NXT2, RBM7, MRPL39, OIP5, MAD2L1, SRGN, PCNA, VCAM1, SDHAF3, EGR3, IMPA2, PCK1,
SPINK5, ELOC, FGF13, TXNL1, LPL, ID2, EVI2A, PPP2R3C, NDUFB5, RSL24D1, MDFIC, TMEM14A, C1QBP, RGCC, KIF20A, CA2, CD200, CALB2, PEG3, SUB1, BIRC5, TMED7, CRIPT, CDKN2C, VAMP5,
KLK8, GNG10, NUP37, ATP5PB, NDUFB6, TGFB3, GTPBP8, RAD51AP1, SNRPB, ITGAE, SSR1, DHRS9, KLK7, ASF1A, NPY1R, PEX2, PBK, COXFA4L2, GEMIN2, GOLT1B, RPA3, SPTSSA, CGRRF1, MS4A12, ELANE,
GPR37, HIKESHI, GMNN, WFDC2, S100P, ATP5F1C, MAGEH1, LOX, ATG5, NDUFB3, CPE, DCK, TFAP2C, PLAC8, MRTO4, AMD1, SNRPD2, TMX1, IFT52, PSMA6, MRPL15, PTS, MPZL2, LAMP5, EGLN3,
PSMA3, NPTX2, SRM, CAPZA2, POSTN, SNRPG, NETO2, CXCL9, NDUFAB1, TPRKB, ATF1, FOXG1, SELENOT, TTC1, RCHY1, PCLAF, LGR4, SPARCL1, SKP1, CRABP1, BBOX1, CMC2, HIGD1A, TMEM14B, CYB5R4,
CXCL10, MIS12, POLE2, DNAJB9, MRPL22, CLCA4, GMFG, LAMA4, UBE2K, TSPAN13, MRPS28, DPP4, CDCA4, RPS5, SRPRB, EAPP, PLIN2, CCNC, SIVA1, RBM3, LYPLA1, ARHGAP15, CA12, IFRD2, CDKN3,
YIPF5, LYZ, ARL5A, PRDX4, ETFA, PSMD10, BTG3, SAR1B, KLK6, CD58, NDN, FASTKD3, TMEM38B, DLGAP5, RAB5IF, CDC42, RGS10, SF3B5, SELENOF, PITX1, FBXO3, TFRC, COPS4, HSPA14, CDCA3,
TMEM70, SELENOW, CA4, TMEM158, ELOVL2, CCK, MRPS12, GJA1, MAPK6, CEACAM1, UQCRFS1, LPAR6, HEY1, FUT1, CKS2, FRZB, TGFB1, ZG16, AURKB, B3GNT2, NHERF1, TMEM126B

Down-regulated or lower (245):
ABAT ABCC1 ABCC3 ABHD2 ABLIM1 ACACA ACADVL ADAMTS1 ADARB1 AGO3 ALCAM ALDH2 ALDH3B1 AMACR ANKRD10 APLP2 APOD AQP9 AREG ASNS AUTS2 BAMBI BASP1 BAZ2B BIK
BLNK C1RL C5AR1 CALCOCO1 CBS CCL21 CCN1 CD9 CDH17 CDK5RAP3 CDKN1A CEACAM5 CEACAM6 CES1 CFB CHD4 CLU COCH COL14A1 COL9A2 COMT CPA3 CPS1 CRISP3 CSAD
CSGALNACT1 CTBP2 CXCL2 CXCL3 CYP1A2 CYP1B1 CYP2C8 CYP2C9 CYP3A4 DACH1 DCLK1 DDAH1 DEGS1 DHCR24 DIO1 DKK3 DMXL2 DNAJB2 DNMBP ECM1 EFCAB14 EIF1AY EIF4G3 ENAH ERBB2
ERCC5 FAM50A FBP1 FDPS FKBP11 FRY GABARAPL1 GC GNAS GOLGA8A GOLGA8H GPRC5A GRIA2 GRN GSDME GSTP1 HEBP1 HGSNAT HIP1R HMGCS1 HMGCS2 IFI27 IFI6 IGF2R IGFBP2
IRF7 IRF9 IRS2 ITGA3 ITGB4 JADE1 KDM5A KDM5D KRT18 LAMC2 LAMP1 LGR5 LIPG LONP2 LSS LUC7L3 LYST MACF1 MAN1C1 MAP7 MCCC2 MET MKRN1 MLPH MT1X
MX1 MYH9 NAV2 NBPF10 NBR1 NEK9 NFAT5 NFIB NOTCH2NLA NPIPA1 NPIPB3 NTRK2 NUPR1 OAS2 OAS3 OGA ORAI3 P4HTM PALLD PAN2 PBXIP1 PCCA PCDH9 PCK2 PDZK1IP1
PERP PGGHG PHF20 PHGDH PILRB PLCB3 PLCB4 PLEKHA5 PLEKHB1 PLXNB2 PNISR PRAF2 PRKCA PRUNE2 PSAT1 PTP4A2 PYGB RAB5B RABEP2 RBCK1 RBM26 RCN1 REG1A REG3A RELB
RFX5 RHOB RNF43 RPS4Y1 RPS6KA2 RRAGD RRBP1 RSAD1 RSRP1 S100A11 SAT1 SCPEP1 SDCBP SEL1L3 SEMA3C SEMA5A SERPING1 SFTPA2 SFXN3 SIDT2 SLC2A6 SLC3A2 SLC7A1 SLC7A11 SLC7A5
SLCO1B3 SNX1 SORBS2 SORD SPATA20 SPINK1 SQLE SQSTM1 SRSF11 ST6GALNAC2 STK26 STK38 SYBU SYNE1 TARBP1 TCF7 TFPI2 TGFBI TGM2 THBS3 TIMP1 TKT TMC5 TMEM63A TNFAIP2
TNFRSF10B TNFSF13 TPM1 TPSAB1 TPSB2 TRAF5 TRIB3 TRIOBP TXLNA TXNIP UPF3A UTP14A VAT1 VCL VEGFA VNN1 WDR19 ZBTB20 ZDHHC11 ZNF638

Gene list: Dienestrol
